PXK
Homo sapiens, Harmonizome dataset LINCS L1000 CMAP CRISPR Knockout Consensus Signatures

PX domain containing serine/threonine kinase. This gene encodes a phox (PX) domain-containing protein which may be involved in synaptic transmission and the ligand-induced internalization and degradation of epidermal growth factors. Variations in this gene may be associated with susceptibility to systemic lupus erythematosus (SLE). Alternative splicing results in multiple transcript variants. [provided by RefSeq, Jan 2014] (NCBI Entrez Gene Database, 54899)

Link: https://ncbi.nlm.nih.gov/gene/54899
Set type: gene perturbation
Association: gene-gene associations by differential expression of gene A following perturbation of gene B
Measurement: gene expression by L1000 assay

Increased expression (250):
GNAS, LIMCH1, FABP4, ADH1B, MECOM, KRT7, CYP4B1, OXA1L, PODXL, TENT5A, TGM2, PDZD2, PCNA, FBLN5, MFAP5, BTBD3, ASPN, VLDLR, GSTA4, SLPI, SCGB1A1, RGS5, MCOLN1, TCN1, SFTPD,
MGLL, CFH, CCP110, SLIT2, UBXN7, TGFBR3, PTCH1, LTBP2, INHBA, MNAT1, PLS3, ADGRF5, LCP1, RET, CHRDL1, FMO2, TCF4, LAMP5, DCN, ABLIM1, AQP3, ITGA6, FGF9, TM4SF1, CXADR,
PDHX, SLC35G2, CDH5, KRT6A, KANK1, S100A8, ATRX, IFI44L, SCD, SRSF5, ZMYND8, TRIM29, GPM6B, RELN, OAS3, HOPX, DDX21, TRIM44, GABRP, CD34, S100A9, DYNLL1, ADAMTSL3, C3, SPARC,
ELP1, UCHL1, DPP8, ECPAS, STK10, CD59, EHD3, TMEM45A, KRT14, EGFL6, ERMP1, KAZN, IDH3B, KRT17, GALNT14, GPI, BEX3, SVEP1, NOP56, SH3BP4, ADIPOQ, KRT6B, NR2F2, IRS2, PCCB,
MEOX2, HACD3, GOLGA8H, FASN, SPRY1, MMP10, PLTP, KRT13, TARBP1, SIK1, TMEM204, MIA, CELF2, EMP1, SEC14L1, DCHS1, CLEC3B, CD163, SECISBP2L, EMCN, ITM2A, SNRPB, ZNF281, TUBB2A, KIF14,
RUNX3, NRN1, FNDC3B, CYB5R2, MFAP4, LAMB1, TMEM230, KLC1, CXCL8, SETD5, MACF1, TFRC, ANOS1, CD93, MPDZ, VCP, IFIT1, S100A2, KRT5, TJP2, MAPRE2, FPGS, COL9A3, ASAP2, HCLS1,
SOX11, MYO5C, MAST4, ATP6V0E2, AHSA1, MAP7, TCIM, MS4A4A, GPC4, PPL, NFASC, SCNN1A, PLPP2, DST, PRELP, CLIC5, ARHGEF40, RPL36AL, XYLT1, ABCG1, ANXA3, PALMD, PDLIM2, RGCC, SERPINB2,
FZD10, LEPR, HIGD2A, DHCR24, ARHGEF6, HMG20B, MARCO, ALOX5AP, DNAJA1, IGLL1, FASTKD5, ARHGEF10, CLEC2B, LYPD3, ADIPOR2, BCAP31, ABCA8, GRIA2, MFGE8, EEF1D, FAM30A, AOC3, PUM1, MELK, THBS2,
TNXB, EMP2, GPX3, CCN3, LUM, MEIS1, PGC, CXCL14, NFATC3, PLIN1, CXCL12, FOXD1, FCGR3B, CRK, LONP1, L1CAM, PHACTR2, CCN5, DDRGK1, SYT11, ATP6AP1, MPPED2, IL33R, FZD2, QDPR,
MSLN, ALDH3B1, ETV5, NXN, MPO, SFRP4, COPS7A, TSPAN13, CCN2, DKK1, JADE1, CRABP2, TP63, EPRS1, GLTP, PMP22, OXTR, MTA1, AOX1, ACSL1, ERG, LPIN1, PRRC2C, MYLIP, ASAP1

Decreased expression (249):
LSM5, LGALS2, MDK, ANPEP, CDC20, TBC1D9, IGFBP5, CPE, LGALS3, ZBTB18, TMEM14B, RCBTB2, KRAS, NUSAP1, ZFP36L1, SLC3A1, CHN2, HNMT, H1-2, CLCA1, RAP2A, CAPG, AMIGO2, VNN1, FCGBP,
NLRP2, COL6A3, TNNT1, ITGAV, LGALS4, PBLD, SIRT3, SLC25A46, E2F2, FUCA1, IL1R1, PCCA, BIK, H2AC6, ETFB, ADAMDEC1, HMGB2, MB, PTP4A3, ABCC4, MGAM, MMP9, TMEM106B, REG3A, ABCC3,
REG1A, SOCS1, UPP1, GMPR, H1-0, PLAAT4, CDH1, WSB1, FABP1, SULT1C2, IRS1, CHST15, ODC1, TFPI2, BIRC3, LYZ, CTSH, HEPH, EPHX2, CXCL13, STEAP1, ALDOB, SLC26A3, GALNT6, GBA3,
NPY, SLN, TSPAN5, CASP1, AZF1, RGS2, PCP4, AKR7A3, PARM1, RANBP1, FKBP9, HMGN4, CDC45, KRT20, TMEM106C, BANK1, CPVL, SI, SLC4A4, UGT2A3, MRPL57, PLEKHA5, PDZK1IP1, PCLO, KCTD12,
CDKN1A, LST1, EFNB2, HAMP, EPHA4, COA3, YTHDF1, RGS10, ZNF124, TFF1, DCXR, APOB, CTSB, TBL1X, AOC1, ACE2, AMH, AP1AR, DNAJC15, VEGFA, BRCA1, ALDH2, FXYD2, SYNDIG1, SH3TC1,
IFT25, RBM47, SLC67A1, INTS6, GALNT10, IL17RB, MMP12, ENPP1, DDX11, CYP3A5, CLEC7A, EVI2A, AIM2, CCL20, TMEM158, CKM, BPHL, H2BC5, PAGE4, APOBEC3G, SMPDL3A, CCNE2, STC2, KAT2B, CALB1,
TIMP1, SNAP29, CAPZA2, HTRA1, MT1X, CAMK2N1, MED7, OSBPL8, PDGFC, CLDN3, KLF5, HSPA1A, CNN1, DPP4, MME, CHFR, SRC, TNNI2, ALB, PLA2G7, PDLIM3, G3BP1, ACTA1, S100A10, MAPK1,
GUCY1B1, GREB1, SLC5A1, TCL1B, HIC2, CA2, ZNF593, WT1, ZG16, LTB, FLNC, TMEM14A, ERBIN, DES, PLOD2, MCUR1, TNNC2, PDP1, MEA1, SAR1B, STAG3, PAK1IP1, CHKB, TMEM38B, AGT,
ARF3, NBL1, GPATCH2, ATOX1, TWF1, NAT1, UBE2C, PLEKHF2, GNG10, PSPH, GLIPR1, ACTR3, CCK, CD86, GCNT3, FGFR2, TCEAL4, IGSF6, SNX7, IARS2, KLF10, MARCHF1, SPON2, HLA-DOB, JAG1,
PPP1R14D, APOA1, YAP1, HSD11B2, ABCG2, ABHD6, NECTIN3, JPT1, OSTM1, CLEC10A, PRKAR2B, ACTG2, MAOB, MINK1, NRXN2, NDFIP1, MYH2, DERL2, F13A1, MICU2, MYBL1, CPB1, PLA2G4A, APOC2
